Macitentan_CHP-212
Homo sapiens, Harmonizome dataset Tahoe Therapeutics Tahoe 100M Perturbation Atlas

Macitentan perturbation in CHP-212 cell line (Tahoe Therapeutics)

Set type: drug perturbation
Association: gene-drug perturbation associations by differential expression of gene following drug perturbation
Measurement: gene expression by RNA-seq

Increased expression (100):
- DST (dystonin)
- MEIS2 (Meis homeobox 2)
- FMN1 (formin 1)
- SOS1 (SOS Ras/Rac guanine nucleotide exchange factor 1)
- LPIN1 (lipin 1)
- DSCAM (DS cell adhesion molecule)
- PLCB1 (phospholipase C beta 1)
- TENT5A (terminal nucleotidyltransferase 5A)
- ITPRID2 (ITPR interacting domain containing 2)
- PTEN (phosphatase and tensin homolog)
- ZFC3H1 (zinc finger C3H1-type containing)
- FAM13A (family with sequence similarity 13 member A)
- LGR5 (leucine rich repeat containing G protein-coupled receptor 5)
- AUH (AU RNA binding methylglutaconyl-CoA hydratase)
- TMED2 (transmembrane p24 trafficking protein 2)
- HUWE1 (HECT, UBA and WWE domain containing E3 ubiquitin protein ligase 1)
- MEF2A (myocyte enhancer factor 2A)
- CASC3 (CASC3 exon junction complex subunit)
- VEGFA (vascular endothelial growth factor A)
- ADGRG6 (adhesion G protein-coupled receptor G6)
- TRIO (trio Rho guanine nucleotide exchange factor)
- WDR43 (WD repeat domain 43)
- NAMPT (nicotinamide phosphoribosyltransferase)
- ARHGAP9 (Rho GTPase activating protein 9)
- NFE2L1 (NFE2 like bZIP transcription factor 1)
- FNDC3B (fibronectin type III domain containing 3B)
- ZMIZ1 (zinc finger MIZ-type containing 1)
- UBAP2L (ubiquitin associated protein 2 like)
- CDH10 (cadherin 10)
- UBA6 (ubiquitin like modifier activating enzyme 6)
- MDM2 (MDM2 proto-oncogene)
- COPA (coat protein complex I subunit alpha)
- RPL3 (ribosomal protein L3)
- GPCPD1 (glycerophosphocholine phosphodiesterase 1)
- FDXR (ferredoxin reductase)
- SUCO (SUN domain containing ossification factor)
- MAP3K1 (mitogen-activated protein kinase kinase kinase 1)
- ZEB1 (zinc finger E-box binding homeobox 1)
- EEF1A1 (eukaryotic translation elongation factor 1 alpha 1)
- ARRDC3 (arrestin domain containing 3)
- YEATS2 (YEATS domain containing 2)
- COL18A1 (collagen type XVIII alpha 1 chain)
- SEPTIN9 (septin 9)
- GULP1 (GULP PTB domain containing engulfment adaptor 1)
- HIVEP2 (HIVEP zinc finger 2)
- KLF7 (KLF transcription factor 7)
- PIP4K2A (phosphatidylinositol-5-phosphate 4-kinase type 2 alpha)
- HNRNPDL (heterogeneous nuclear ribonucleoprotein D like)
- RCOR1 (REST corepressor 1)
- HSPA8 (heat shock protein family A (Hsp70) member 8)
- CCNL1 (cyclin L1)
- CD55 (CD55 molecule (Cromer blood group))
- ZNF148 (zinc finger protein 148)
- NCAM2 (neural cell adhesion molecule 2)
- PELI1 (pellino E3 ubiquitin protein ligase 1)
- ANGPT1 (angiopoietin 1)
- SPTBN1 (spectrin beta, non-erythrocytic 1)
- SCN9A (sodium voltage-gated channel alpha subunit 9)
- ADARB1 (adenosine deaminase RNA specific B1)
- ANO6 (anoctamin 6)
- DDX3Y (DEAD-box helicase 3 Y-linked)
- PPP2R2A (protein phosphatase 2 regulatory subunit Balpha)
- ZCCHC7 (zinc finger CCHC-type containing 7)
- FHIT (fragile histidine triad diadenosine triphosphatase)
- ANK2 (ankyrin 2)
- PRKAR1A (protein kinase cAMP-dependent type I regulatory subunit alpha)
- RBFOX2 (RNA binding fox-1 homolog 2)
- TOX (thymocyte selection associated high mobility group box)
- DIP2C (DIP2 acetate--CoA ligase C (putative))
- STARD4 (StAR related lipid transfer domain containing 4)
- RALGAPB (Ral GTPase activating protein non-catalytic subunit beta)
- PRPF39 (pre-mRNA processing factor 39)
- FRMD6 (FERM domain containing 6)
- XPO1 (exportin 1)
- ETNK1 (ethanolamine kinase 1)
- NRG1 (neuregulin 1)
- CNOT1 (CCR4-NOT transcription complex subunit 1)
- H1-3 (H1.3 linker histone, cluster member)
- ANKRD50 (ankyrin repeat domain 50)
- SPTLC1 (serine palmitoyltransferase long chain base subunit 1)
- CAB39 (calcium binding protein 39)
- SPRED1 (sprouty related EVH1 domain containing 1)
- TNRC6B (trinucleotide repeat containing adaptor 6B)
- USP12 (ubiquitin specific peptidase 12)
- SREBF2 (sterol regulatory element binding transcription factor 2)
- NAA25 (N-alpha-acetyltransferase 25, NatB auxiliary subunit)
- PAPOLA (poly(A) polymerase alpha)
- LAMC1 (laminin subunit gamma 1)
- PTPRE (protein tyrosine phosphatase receptor type E)
- ARHGAP21 (Rho GTPase activating protein 21)
- PUM2 (pumilio RNA binding family member 2)
- AKT3 (AKT serine/threonine kinase 3)
- OGT (O-linked N-acetylglucosamine (GlcNAc) transferase)
- PACSIN2 (protein kinase C and casein kinase substrate in neurons 2)
- ITGAV (integrin subunit alpha V)
- RLIM (ring finger protein, LIM domain interacting)
- RPS6KC1 (ribosomal protein S6 kinase C1)
- LINGO2 (leucine rich repeat and Ig domain containing 2)
- TAB3 (TGF-beta activated kinase 1 (MAP3K7) binding protein 3)
- PIP5K1A (phosphatidylinositol-4-phosphate 5-kinase type 1 alpha)

Decreased expression (100):
- GAPDH (glyceraldehyde-3-phosphate dehydrogenase)
- PTMA (prothymosin alpha)
- IGF2 (insulin like growth factor 2)
- VIM (vimentin)
- DDX1 (DEAD-box helicase 1)
- RPS6 (ribosomal protein S6)
- RPL23 (ribosomal protein L23)
- ACTG1 (actin gamma 1)
- RPLP1 (ribosomal protein lateral stalk subunit P1)
- RPL19 (ribosomal protein L19)
- RPL35A (ribosomal protein L35a)
- TPT1 (tumor protein, translationally-controlled 1)
- VCL (vinculin)
- TMSB10 (thymosin beta 10)
- EIF1 (eukaryotic translation initiation factor 1)
- RPL34 (ribosomal protein L34)
- HSP90B1 (heat shock protein 90 beta family member 1)
- RPL38 (ribosomal protein L38)
- RPL37A (ribosomal protein L37a)
- RPS19 (ribosomal protein S19)
- RPS24 (ribosomal protein S24)
- FTL (ferritin light chain)
- HSP90AA1 (heat shock protein 90 alpha family class A member 1)
- HSPA5 (heat shock protein family A (Hsp70) member 5)
- COL1A1 (collagen type I alpha 1 chain)
- RPL26 (ribosomal protein L26)
- LSAMP (limbic system associated membrane protein)
- RPL12 (ribosomal protein L12)
- RPS3 (ribosomal protein S3)
- RPL31 (ribosomal protein L31)
- PTPRD (protein tyrosine phosphatase receptor type D)
- RPS12 (ribosomal protein S12)
- RPS23 (ribosomal protein S23)
- PABPC1 (poly(A) binding protein cytoplasmic 1)
- RPL32 (ribosomal protein L32)
- RPL7A (ribosomal protein L7a)
- RPS14 (ribosomal protein S14)
- RPS27 (ribosomal protein S27)
- RPS27A (ribosomal protein S27a)
- IER3 (immediate early response 3)
- RPL37 (ribosomal protein L37)
- RPL36 (ribosomal protein L36)
- RPS8 (ribosomal protein S8)
- RPS21 (ribosomal protein S21)
- RPL27 (ribosomal protein L27)
- NUCKS1 (nuclear casein kinase and cyclin dependent kinase substrate 1)
- S100A9 (S100 calcium binding protein A9)
- NAP1L1 (nucleosome assembly protein 1 like 1)
- RPLP0 (ribosomal protein lateral stalk subunit P0)
- RPS25 (ribosomal protein S25)
- S100A6 (S100 calcium binding protein A6)
- RPL35 (ribosomal protein L35)
- NME2 (NME/NM23 nucleoside diphosphate kinase 2)
- RACK1 (receptor for activated C kinase 1)
- RPS29 (ribosomal protein S29)
- RPS11 (ribosomal protein S11)
- B2M (beta-2-microglobulin)
- RPL28 (ribosomal protein L28)
- TLE4 (TLE family member 4, transcriptional corepressor)
- EGR1 (early growth response 1)
- BPTF (bromodomain PHD finger transcription factor)
- TOMM20 (translocase of outer mitochondrial membrane 20)
- RPS17 (ribosomal protein S17)
- DCAF7 (DDB1 and CUL4 associated factor 7)
- AKAP12 (A-kinase anchoring protein 12)
- H3-3B (H3.3 histone B)
- RPL7 (ribosomal protein L7)
- TOP2A (DNA topoisomerase II alpha)
- RPL9 (ribosomal protein L9)
- HSP90AB1 (heat shock protein 90 alpha family class B member 1)
- RPS15 (ribosomal protein S15)
- ZSWIM6 (zinc finger SWIM-type containing 6)
- ARID4B (AT-rich interaction domain 4B)
- RPS16 (ribosomal protein S16)
- RPL30 (ribosomal protein L30)
- RPL18 (ribosomal protein L18)
- TCF7L2 (transcription factor 7 like 2)
- BMPR2 (bone morphogenetic protein receptor type 2)
- RPS20 (ribosomal protein S20)
- RPS5 (ribosomal protein S5)
- NFAT5 (nuclear factor of activated T cells 5)
- PKM (pyruvate kinase M1/2)
- RPS13 (ribosomal protein S13)
- RPL11 (ribosomal protein L11)
- RPLP2 (ribosomal protein lateral stalk subunit P2)
- RPL36A (ribosomal protein L36a)
- LMNA (lamin A/C)
- TPM1 (tropomyosin 1)
- MARCKS (myristoylated alanine rich protein kinase C substrate)
- GNAS (GNAS complex locus)
- RPL5 (ribosomal protein L5)
- TPI1 (triosephosphate isomerase 1)
- EIF4A1 (eukaryotic translation initiation factor 4A1)
- RPL8 (ribosomal protein L8)
- RPL10A (ribosomal protein L10a)
- HNRNPH1 (heterogeneous nuclear ribonucleoprotein H1)
- RPL17-C18orf32 (RPL17-C18orf32 readthrough)
- PFN1 (profilin 1)
- SLC25A37 (solute carrier family 25 member 37)
- WSB1 (WD repeat and SOCS box containing 1)
